Organism: Mus musculus
Source: Enrichr library SysMyo Muscle Gene Sets
Set type: genes differentially expressed in disease samples or models against controls
Resource: http://sys-myo.rhcloud.com/

Up-regulated or higher (206):
2310015A10Rik, 2410006H16Rik, 5330438D12Rik, A330023F24Rik, Abca4, Ablim3, Abtb1, Acbd4, Acer2, Acot1, Acot2, Acss1, Adamtsl4, Adat2, Adgrf5, Adh1, Adm, Adrb2, Akap8, Alas2, Alg1, Arfgap2, Arl6, Arl5a, Armc10,
Arrdc2, Arrdc3, Asb11, Atosa, Bbs2, Bpgm, Bzw2, C1qtnf4, Ca2, Ca4, Card6, Cd300lg, Cdkn1c, Cebpb, Cebpd, Cep57, Cldn12, Clip1, Clk4, Commd5, Cry2, Ctdspl, Ctnnbip1, Ctnnbl1, Ddi2,
Ddit4, Ddx20, Ddx39b, Ddx52, Depp1, Deptor, Dnttip2, Drg2, Dus4l, Eapp, Edc3, Eef2, Eif4ebp1, Eps15l1, Exosc10, Fam107a, Fbp2, Fbxo9, Fkbp5, Fkbpl, Fmo2, Foxo1, Frg1, Fzd4, Gab1,
Gabarapl1, Gadd45a, Gadd45g, Galnt15, Gm4204, Gpcpd1, Gpt2, Gstt2, Gucd1, H6pd, Hbp1, Hdac10, Ilrun, Ing2, Jpt1, Kank3, Kat8, Kcna5, Kcnc4, Kctd20, Klf15, Lgals4, Lsg1, Mafb, Man2a1,
Map3k6, Mcf2l, Mcm7, Mettl25, Mettl28, Mlycd, Msh2, Msrb3, Mt1, Mterf4, Mypn, Nat10, Net1, Nfil3, Nfkbia, Nfkbil1, Noct, Nomo1, Npy1r, Nrde2, Nrip1, Nsrp1, Nub1, Nudt18, Nup42,
Orc6, Ormdl3, Pde7a, Per1, Per2, Phax, Pik3ip1, Pik3r1, Pkp4, Plin4, Pnpla7, Ppp1r15a, Prodh, Psmd7, Ptp4a3, Pwp1, Rbl2, Rcc1l, Retreg1, Rnf167, Rora, Rorc, S1pr1, Sec31a, Selenbp1,
Sh3rf2, Slc10a6, Slc12a2, Slc25a25, Slc25a28, Slc27a1, Slc30a1, Slc3a2, Slc43a1, Slc43a3, Slc7a2, Slc8a3, Slf1, Slu7, Snhg12, Snord104, Snrk, Snrnp200, Snw1, Xdh, Spata24, Spc24, Spg21, Srsf2, Steep1,
Sult1a1, Supt5, Supv3l1, Syde2, Tango2, Tcp11l2, Tfcp2l1, Tfdp2, Thoc5, Timp4, Tinagl1, Tiparp, Tmem100, Tmem203, Tmem245, Tmpo, Tns2, Tor1a, Tut1, Ucp3, Usp2, Usp40, Wbp1l, Xpa, Zdhhc4,
Zfp612, Zfp653, Zfp874b, Zfp949, Zfyve1, Znhit6

Gene set: MGS801 Murine age16wk skel muscle calorie restricted diet v WT E-MEXP-748
Study: E-MEXP-748
